LJP006 MDAMB231 24H-PHA-793887-0.37
Homo sapiens, Enrichr library LINCS L1000 Chem Pert

Set type: genes differentially expressed after treatment with a drug or compound
Resource: https://clue.io/

Up-regulated or higher (28):
ADGRG2, ADIRF, AQP1, ENOSF1, FABP4, FHL1, FOLR1, GBP2, GSTM3, H1-2, H2AC6, H2BC12, HOPX, HSPB8, ISG20, L1CAM, LDOC1, LPIN1, LRRFIP1, MAGEA6, PGK1, PROM1, SEL1L3, SELENOW, SPINK2,
TNS1, TUBA1A, TXNIP

Down-regulated or lower (58):
AURKB AUTS2 BUB1 CCNA2 CDK1 CDKN3 CENPA CENPU CEP55 CNN3 CRABP2 CYBRD1 DACH1 DCN DLGAP5 DLX2 DTL ENPP2 GINS1 GINS2 HAT1 HSPA2 IGL KCTD12 KIF11
KIF20A LMNB1 LMNB2 LTF LUM MCM3 MCM6 MELK MMP9 MYB MYLK OLFM4 PCNA POLE2 PRIM1 PTGDS PTX3 RBBP8 SCGB1D2 SCGB2A2 SERPINE1 SMC4 SRSF3 SYNCRIP TBC1D4
TCF4 TCL1A TCN1 TMPO TPX2 UBE2C USP1 ZWINT
